Organism: Homo sapiens
Source: CM4AI KOLF21J CRISPRi Gene Perturbation Atlas, Harmonizome

Up-regulated genes (246):
ZP2, HMGN4, CCDC166, B4GALNT2, ZNF441, PTGIR, OR4D2, DLX5, FOXA2, FABP6, HTR6, DNAAF8, CTRB2, ARHGAP20, TUBA4A, SMIM8, UGCG, LONRF3, SENP3, METTL16, GLIS3, SCN2B, UCP1, FKBP10, ZNF511,
FIBIN, GRAP, FAM221B, PF4V1, CLSPN, TCEAL5, MKRN3, VWA7, PROP1, H2AC15, PDE6A, MYO1A, C11orf16, FHL5, FADS2, GMFG, CAPSL, SERPINA12, SLC17A9, CDH10, FAM186B, EOMES, GZMM, SULT2A1, PLAAT1,
FMO2, TPPP2, KLB, MOB3A, TMIGD2, PGBDF, ART1, ZNF106, ZNF474, UBE2J1, ANKRD30A, SCG2, FASTKD4, NAT16, LHX6, AMBN, TSNARE1, NOL7, TMEM184A, BCL2L13, CRB1, APPBP2, ZSCAN4, ASB17, WDR48,
CD160, PRRT1B, DORIP1, RANBP3L, GLYATL1B, ZNF335, GJD3, RRAGD, CLDN9, ARHGAP33, UNC45B, WNT16, NDOR1, CPA3, RASGRP3, TMEM192, LRRC1, SPAG6, ITGB3, DAAM2, GFRAL, OTOF, FCN3, TRPV5, FAM151A,
KLF2, ITK, APOBEC4, CDCP2, TYR, MSX2, TRIM61, ZC3H12D, PAX6, ADGRG7, GPRC5B, RPS2, SKI, DSG3, LASP1NB, MAB21L1, SMIM28, RAB18, TTC9B, TREH, IL17B, EMP1, C2orf78, THEMIS, GP5,
CPVL, COX8C, IL12RB1, OR10AG1, GINS2, PLCZ1, SPDYE9, GRAP2, MMP20, UBXN6, SPRR1A, SHISA8, CFAP410, MYLK2, CD80, NDUFAF4, TRIM7, SLC6A18, DEK, ABI3, PLEKHG7, MYF6, RPS15, PEAR1, FAM209A,
CYP2E1, IL33, NXPE1, PASD1, DAO, NUAK1, IL12B, TPBGL, ANTKMT, CAGE1, MRC1, CAPN14, GMCL2, MIOX, KDM8, NUB1, FOXN4, ARID3C, BMP5, TEX53, DRD5, COL15A1, NRDE2, MYSM1, ACTRT3,
NEU4, HSD17B12, VPS4A, SDS, COX7A1, CD274, CYBB, GADL1, SMIM11, ZNF195, PRB1, TAS2R5, MTM1, PRRX1, TECTB, ACTL8, ANXA8, OR51I2, BAHCC1, RIPPLY2, SLFNL1, TM4SF19, SNAPIN, OSTN, SP100,
KNG1, CCDC68, TMEM121, DTHD1, DSG1, TENM4, FGF21, LURAP1, CD3G, DCAF5, SIX5, FTCDNL1, BECN1, C11orf42, TLR6, AKR1C3, PDYN, PIGZ, GREB1L, GAB3, TBX20, DEPDC1, ST8SIA4, GSTT4, CD28,
SLC5A8, RMC1, GATA5, FGF10, GSTA2, MUC7, SAMD15, TIMD4, ZNF280D, GSG1L2, PIGH, BCL2L15, ADORA3, SOST, GLP2R, MEST, DUSP10, CUL3, TPRG1, RBM20, SLITRK1

Silenced gene: ZNF248
